Organism: Homo sapiens
Source: Enrichr library LINCS L1000 Chem Pert
Set type: genes differentially expressed after treatment with a drug or compound
Resource: https://clue.io/

Up-regulated or higher (48):
RPL18, NSUN6, PPP1R14B, WASHC4, CDKN3, NR0B1, PPP2R5B, ALPG, EMX1, PARD3, KRT84, TBKBP1, UBQLN2, E2F2, CDADC1, HSD17B11, CCL25, L1CAM, TPP1, ALOX5AP, PRAMEF12, NRG1, CDH3, INPP5B, PKLR,
MYO1F, MROH9, PRAMEF11, IRS4, OGT, EDA, WASHC3, MVB12B, TBC1D1, RBM15B, PLEKHH3, CHML, HUS1, SMC1A, EDA2R, ANP32A, THY1, NTRK2, CAP1, CHEK1, USP7, SLC5A6, IL6ST

Down-regulated or lower (55):
- GNAT1 (G protein subunit alpha transducin 1)
- LINC00588 (long independently transcribed non-coding RNA 588)
- FAM135A (family with sequence similarity 135 member A)
- ADAM3A (ADAM metallopeptidase domain 3A (pseudogene))
- KIF17 (kinesin family member 17)
- HNRNPL (heterogeneous nuclear ribonucleoprotein L)
- IARS2 (isoleucyl-tRNA synthetase 2, mitochondrial)
- TIMCC (TIM double twin CX3C motif chaperone)
- HESX1 (HESX homeobox 1)
- BBS7 (Bardet-Biedl syndrome 7)
- ARHGAP25 (Rho GTPase activating protein 25)
- FEV (FEV transcription factor, ETS family member)
- BLNK (B cell linker)
- CLPP (caseinolytic mitochondrial matrix peptidase proteolytic subunit)
- GRN (granulin precursor)
- ASIC2 (acid sensing ion channel subunit 2)
- GHR (growth hormone receptor)
- RNMT (RNA guanine-7 methyltransferase)
- CTDSPL (CTD small phosphatase like)
- RAB27A (RAB27A, member RAS oncogene family)
- ASPH (aspartate beta-hydroxylase)
- PTPN6 (protein tyrosine phosphatase non-receptor type 6)
- GPRC5B (G protein-coupled receptor class C group 5 member B)
- COQ9 (coenzyme Q9)
- AQP1 (aquaporin 1 (Colton blood group))
- NFX1 (nuclear transcription factor, X-box binding 1)
- FLJ11292
- C6orf62 (chromosome 6 open reading frame 62)
- PDPK1 (3-phosphoinositide dependent protein kinase 1)
- AGER (advanced glycosylation end-product specific receptor)
- ATP6V0C (ATPase H+ transporting V0 subunit c)
- BHLHE40 (basic helix-loop-helix family member e40)
- KCNG1 (potassium voltage-gated channel modifier subfamily G member 1)
- RETREG2 (reticulophagy regulator family member 2)
- FYN (FYN proto-oncogene, Src family tyrosine kinase)
- CUL9 (cullin 9)
- MELK (maternal embryonic leucine zipper kinase)
- BLOC1S1 (biogenesis of lysosomal organelles complex 1 subunit 1)
- COL2A1 (collagen type II alpha 1 chain)
- STAT3 (signal transducer and activator of transcription 3)
- PCLAF (PCNA clamp associated factor)
- ABHD5 (abhydrolase domain containing 5, lysophosphatidic acid acyltransferase)
- ETF1 (eukaryotic translation termination factor 1)
- TENT4A (terminal nucleotidyltransferase 4A)
- DNAH3 (dynein axonemal heavy chain 3)
- PPIG (peptidylprolyl isomerase G)
- CCKBR (cholecystokinin B receptor)
- SCP2 (sterol carrier protein 2)
- BIRC2 (baculoviral IAP repeat containing 2)
- ACAT2 (acetyl-CoA acetyltransferase 2)
- BID (BH3 interacting domain death agonist)
- CAPNS1 (calpain small subunit 1)
- CREBL2 (cAMP responsive element binding protein like 2)
- GTF2H3 (general transcription factor IIH subunit 3)
- CLDN7 (claudin 7)

Set: CPC015 ASC 24H-nonoxynol-9-10.0
